Organism: Homo sapiens
Source: Harmonizome dataset Tahoe Therapeutics Tahoe 100M Perturbation Atlas
Set type: drug perturbation
Association: gene-drug perturbation associations by differential expression of gene following drug perturbation
Measurement: gene expression by RNA-seq

Increased expression (100):
SPARC, TOP2A, NAV2, G0S2, CBX3, CENPF, ZFP36L1, YWHAQ, YWHAZ, NUFIP2, USP3, ANKRD11, SOD2, RAB10, CENPE, LRRFIP2, CRY1, TPX2, MTDH, TTC3, HNRNPU, ALCAM, FMNL2, DENND4A, RPL28,
OSBPL3, RDX, MKI67, LGALS1, RAB21, ZC3HAV1, B4GALT5, CADM1, TPST1, CCDC50, AKAP13, PHF20L1, NXN, KIF4A, ADM, MATR3, CALM2, GOLGB1, MTR, TNFAIP3, LYST, TPM3, SRPK2, CKAP4, CKAP2,
TJP2, CCL2, TACC3, LYPLA1, PLPP3, ERBIN, ZNF609, KMT2E, SLAIN2, UGCG, KLHDC10, EPS8, NAA35, PAX8, ATP2B1, PDS5B, PAPSS1, MYO10, TKT, RAD23B, XPR1, IL32, RAB18, ATP13A3, MGLL,
SMC4, UBAP2, COX7B, PDIA3, CALCOCO2, SWAP70, CKAP5, RAB7A, HDIP1, SARNP, NUSAP1, RBM25, TAOK1, ANLN, RASSF8, SMC3, ANKRD12, YBX3, ZEB1, STAT3, MPHOSPH10, URI1, RPS6KB1, SLC25A36, CDK14

Decreased expression (100):
FRMD4A, EXT1, SERPINE1, NAMPT, TFPI, SMAD3, NDRG1, GPC6, VCL, MDM2, ABCA1, FAT1, HSPA5, PABPC1, SPTBN1, HSP90AB1, EIF1, ANXA2, IGFBP3, KCNMA1, MKLN1, GLIS3, FAM107B, PLOD2, NRP2,
TNFRSF10B, RUNX1, CA12, IMMP2L, RNF213, TRIO, CD44, MYOF, EPAS1, PRKDC, ADAM10, ITGB1, SEC24D, EEF2, CALU, PLK2, NAP1L1, ANXA5, DDIT4, FNDC3B, RPS12, HSPD1, SP3, PDE4D, SLTM,
RPS2, RPLP2, PIK3C2A, TLN1, TUFT1, ABL2, OSMR, FHL2, CUX1, RPLP1, HSP90B1, AP2B1, PRRC2C, CANX, VIM, RABGEF1, SPDYA, SLC4A7, LIMA1, PALLD, RPL7A, RIC1, WRN, TGFBI, SLC5A3,
FAM13A, TRIM56, SHB, TLE4, P4HB, EFNA5, RTN4, MSR1, TENM3, IFI16, TANC2, ENO1, IARS1, CCT6A, TPM1, UGDH, PSD3, CSDE1, PLSCR1, TMEM165, RPS6, AGAP1, DCBLD2, HIBADH, ASPH

Gene list: Benproperine (phosphate)_A498
Benproperine (phosphate) perturbation in A498 cell line (Tahoe Therapeutics)
